CPC007 PC3 6H-fu jmbii105b-10.0
Homo sapiens, Enrichr library LINCS L1000 Chem Pert

Set type: genes differentially expressed after treatment with a drug or compound
Resource: https://clue.io/

Up-regulated or higher (22):
ADRA1A, ALDH18A1, ALDOB, AMOT, ANK1, ANKRD12, APEH, BCKDK, BCL10, CD81, CEP97, CIB2, CLN3, CTRB2, DICER1, EP300, FKBP1A, GAS2, GRB10, HSPH1, IGHM, PTK2B

Down-regulated or lower (25):
- ABCC6 (ATP binding cassette subfamily C member 6)
- AKAP13 (A-kinase anchoring protein 13)
- ALDH9A1 (aldehyde dehydrogenase 9 family member A1)
- APOBR (apolipoprotein B receptor)
- APOOL (apolipoprotein O like)
- ARID5B (AT-rich interaction domain 5B)
- ATP6V0A1 (ATPase H+ transporting V0 subunit a1)
- CCDC30 (coiled-coil domain containing 30)
- CNOT7 (CCR4-NOT transcription complex subunit 7)
- CNOT8 (CCR4-NOT transcription complex subunit 8)
- COPZ1 (coat protein complex I subunit zeta 1)
- DNASE2 (deoxyribonuclease 2, lysosomal)
- DTNA (dystrobrevin alpha)
- EPM2A (EPM2A glucan phosphatase, laforin)
- GABBR2 (gamma-aminobutyric acid type B receptor subunit 2)
- GDPD5 (glycerophosphodiester phosphodiesterase domain containing 5)
- H4C4 (H4 clustered histone 4)
- HAVCR1 (hepatitis A virus cellular receptor 1)
- LHFPL6 (LHFPL tetraspan subfamily member 6)
- LPAL2 (lipoprotein(a) like 2 (pseudogene))
- MAPKAPK2 (MAPK activated protein kinase 2)
- PPID (peptidylprolyl isomerase D)
- PPIL2 (peptidylprolyl isomerase like 2)
- PPP1R17 (protein phosphatase 1 regulatory subunit 17)
- RRN3 (RNA polymerase I transcription factor RRN3)
